Gene list: RGL4
Species: Homo sapiens
Database: Harmonizome dataset CM4AI KOLF21J CRISPRi Gene Perturbation Atlas
Description: ral guanine nucleotide dissociation stimulator-like 4.  (NCBI Entrez Gene Database, 266747)
Set type: gene perturbation
Association: gene-gene perturbation associations by differential expression of gene A following perturbation of gene B
Measurement: gene expression by RNA-seq

Increased expression (236):
SCGN, UTS2B, WFDC1, LILRB3, LYVE1, IMPG2, SELL, TMEM86A, SDR16C5, LRRC56, NPAS4, PRSS57, SCN10A, ZNF365, OR56A4, TMEM176A, OR8H1, CD274, TEX35, POSTN, SFTPD, GALNTL5, MYADML2, DUSP29, CDCP2,
NIM1K, RNF128, TM4SF20, HORMAD1, UBE2NL, GRP, WNT3A, ZNF662, FGL2, HES4, CTRC, THEMIS, C9, ATOH1, SERPINA11, ACY3, PRR29, ADGRE1, PERM1, AADACL2, TRIM74, NOTUM, MS4A15, SCNN1G, OR2AJ1,
PLCH2, SMIM9, TNIP3, PTH2, FAM229B, OR2J3, C8orf74, TKTL2, ZNF234, CRYGA, AADACL3, SPRR1B, SIGLECL1, SPEGNB, CES4A, PTH1R, CLDN16, DNAAF1, TMIGD1, SPRR2F, FMOD, LRTM3, ADRB1, ALPG, SLURP2,
JAML, FAM240A, IRF2-DT, NOTCH2NLB, TMA7B, SMIM43, H3C14, CFAP276, DNAAF6, RTL5, OR1C1, WNT16, MYL10, TUBA3E, DMP1, PTPRH, SLC22A10, SRPX2, CFHR5, SLC6A19, FGD2, SLC26A4, MAGEB3, BHLHA9, GREB1,
GATA1, GPM6B, SYT15, TINAG, PCDHGC4, PNPLA1, TAS1R2, CAPN8, SLAMF1, SLC26A1, PCDHA13, NOG, PENK, KCNK9, CCL27, SH2D1A, LGALS12, GLYATL3, EFCAB12, SPTBN2, TFAP2A, PCDHGB4, SERPINB2, TIGIT, ANKRD62,
PRSS58, OTP, TBC1D26, KCNA6, CST7, B4GALNT2, DCDC2B, CFB, MUC17, EGR3, HCLS1, CGB2, TREH, SPATA4, HMGCS2, TAS2R50, NOX1, CHRNA1, FANK1, C11orf91, PTPN20, SYNE3, LY96, TULP2, EBI3,
RNF148, IFNK, PADI1, TAS2R41, HHLA2, LRRN4, OPN1LW, C5orf46, CLCA4, NEUROD1, WNT1, IRX1, OR52N2, ISLR2, GALP, OR5A1, NR2F2, LRRC31, SNRNP48, FUT7, WFDC10A, TMEM86B, CD80, SLC7A4, PSORS1C1,
CD8A, DMRTC1, PARP15, CARD9, FAM25A, C5AR2, FRG1, CLEC2D, AASDHPPT, MESP1, PPP2R5C, PTRHD1, MCM8, CHAF1A, CAMK2N2, GPNMB, CCNL2, CERS6, CTSK, FER1L5, ALDH7A1, CHID1, GPRC6A, PAFAH2, ZNF79,
TRIM77, S100B, ELFN2, MRPL34, TPK1, FAAP100, ALDH18A1, PWWP3B, ACP3, PNN, CDYL, RASA2, TMEM161B, NFYC, RABEP2, LGR5, C13orf42, TFG, ATG5, C2CD3, SOS1, SDHAF2, ANKRD6, TAB2, RAB6B,
AVIL, TSC1, CXXC5, KLHL8, TM2D1, EPHB2, SUB1, CLCN2, RAB25, SCAND1, GINS3

Decreased expression (96):
- CNTFR (ciliary neurotrophic factor receptor)
- SYTL5 (synaptotagmin like 5)
- SLC6A3 (solute carrier family 6 member 3)
- KLB (klotho beta)
- RXFP1 (relaxin family peptide receptor 1)
- LCMT2 (leucine carboxyl methyltransferase 2)
- BRDT (bromodomain testis associated)
- TMEM229B (transmembrane protein 229B)
- LOC390937
- DNAH12 (dynein axonemal heavy chain 12)
- ANXA13 (annexin A13)
- FZD1 (frizzled class receptor 1)
- KRT17 (keratin 17)
- SLC22A11 (solute carrier family 22 member 11)
- HES7 (hes family bHLH transcription factor 7)
- SLC5A11 (solute carrier family 5 member 11)
- PRELP (proline and arginine rich end leucine rich repeat protein)
- CD1D (CD1d molecule)
- AKR7L (aldo-keto reductase family 7 like (gene/pseudogene))
- RASIP1 (Ras interacting protein 1)
- MEIG1 (meiosis/spermiogenesis associated 1)
- MBLAC1 (metallo-beta-lactamase domain containing 1)
- UBQLNL (ubiquilin like)
- CDHR3 (cadherin related family member 3)
- ARSL (arylsulfatase L)
- CEBPA (CCAAT enhancer binding protein alpha)
- SUPT4H1 (SPT4 homolog, DSIF elongation factor subunit)
- RNF227 (ring finger protein 227)
- AMN (amnion associated transmembrane protein)
- TERB1 (telomere repeat binding bouquet formation protein 1)
- H4C14 (H4 clustered histone 14)
- PRRT1B (proline rich transmembrane protein 1B)
- FBXL22 (F-box and leucine rich repeat protein 22)
- NPFFR1 (neuropeptide FF receptor 1)
- SH2D4B (SH2 domain containing 4B)
- PRM1 (protamine 1)
- SLC6A12 (solute carrier family 6 member 12)
- OR7D2 (olfactory receptor family 7 subfamily D member 2)
- C1orf116 (chromosome 1 open reading frame 116)
- CD79B (CD79b molecule)
- SSC5D (scavenger receptor cysteine rich family member with 5 domains)
- RP1L1 (RP1 like 1)
- DSTN (destrin, actin depolymerizing factor)
- IFT25 (intraflagellar transport 25)
- CASR (calcium sensing receptor)
- CHM (CHM Rab escort protein)
- PRELID2 (PRELI domain containing 2)
- NCF2 (neutrophil cytosolic factor 2)
- CYFIP1 (cytoplasmic FMR1 interacting protein 1)
- PAX5 (paired box 5)
- CASP2 (caspase 2)
- PARP12 (poly(ADP-ribose) polymerase family member 12)
- DSE (dermatan sulfate epimerase)
- LRBA (LPS responsive beige-like anchor protein)
- MLLT11 (MLLT11 transcription factor 7 cofactor)
- LOXL2 (lysyl oxidase like 2)
- SNX12 (sorting nexin 12)
- SYMPK (symplekin scaffold protein)
- LOC124902694 (uncharacterized LOC124902694)
- MACF1 (microtubule actin crosslinking factor 1)
- PTPN5 (protein tyrosine phosphatase non-receptor type 5)
- F12 (coagulation factor XII)
- PTBP3 (polypyrimidine tract binding protein 3)
- ZNF521 (zinc finger protein 521)
- RND1 (Rho family GTPase 1)
- ZNF287 (zinc finger protein 287)
- GSTO1 (glutathione S-transferase omega 1)
- GPC1 (glypican 1)
- TMEM69 (transmembrane protein 69)
- FBXL4 (F-box and leucine rich repeat protein 4)
- SPATS2L (spermatogenesis associated serine rich 2 like)
- TXNL1 (thioredoxin like 1)
- RHBDL1 (rhomboid like 1)
- KCNE3 (potassium voltage-gated channel subfamily E regulatory subunit 3)
- CBY3 (chibby family member 3)
- NUP62 (nucleoporin 62)
- EQTN (equatorin)
- NUCKS1 (nuclear casein kinase and cyclin dependent kinase substrate 1)
- SPX (spexin hormone)
- TSGA10IP (testis specific 10 interacting protein)
- CRYM (crystallin mu)
- AGK (acylglycerol kinase)
- RFXAP (regulatory factor X associated protein)
- PGCKA1 (PDCD10 and GCKIII kinases associated 1)
- NCKAP5 (NCK associated protein 5)
- ZW10 (zw10 kinetochore protein)
- SLX4IP (SLX4 interacting protein)
- SPDYE5 (speedy/RINGO cell cycle regulator family member E5)
- PTRH1 (peptidyl-tRNA hydrolase 1 homolog)
- OSTM1 (osteoclastogenesis associated transmembrane protein 1)
- GCA (grancalcin)
- MTG1 (mitochondrial ribosome associated GTPase 1)
- KPNA5 (karyopherin subunit alpha 5)
- ZNF740 (zinc finger protein 740)
- NAIF1 (nuclear apoptosis inducing factor 1)
- PPP2R3A (protein phosphatase 2 regulatory subunit B''alpha)
